Gene set: LP-533401
Species: Homo sapiens
Database: Harmonizome dataset DeepCoverMOA Drug Mechanisms of Action
Link: https://pubchem.ncbi.nlm.nih.gov/compound/44560455
Set type: drug perturbation
Association: gene-small molecule associations by differential expression of gene following small molecule perturbation
Measurement: protein expression by mass spectrometry

High expression (99):
CRIM1, ATG101, METTL22, SNTB1, RBM3, FAM241A, SPTB, HIVEP1, DENND4A, DHRSX, SPCS1, COL11A1, C1QTNF3, MEST, TRIM62, CTNND2, IRAG1, TMEM14C, MT-CO1, CHAF1A, HERC3, CDKN3, APOB, DTWD1, ARFGEF1,
B2M, NOP10, EWSR1, AZGP1, NR2F6, TWSG1, DGKD, SPINT2, HNRNPK, PTPRD, CCDC167, NDOR1, KIAA1210, SCAPER, NDUFAF6, THAP9, ODC1, HBA1, RASSF3, CTTN, PRKCB, PKD2, URGCP, USP19, KHDRBS3,
PPP1R15B, GPRC5A, NIPSNAP1, RABEP1, LRRCC1, MITD1, SEMA6B, USP31, COL6A3, THOC3, LINGO1, FAM76A, TERF1, SAMTOR, ATG4C, NPHP1, SLC27A3, SLC71A2, ZNF691, SERINC5, WDR18, RPS27L, KMT2B, RPL37A, GRHPR,
CEP72, SET, XTBD1, CYFIP1, TMEM63A, WDR12, SLC6A17, BAIAP2, ABCD4, TMOD2, ZNF417, ABHD17A, MALSU1, METAP2, MCM3, RING1, DYNLT1, MATR3, PDK1, CAPRIN1, PIK3CD, CCDC14, CEP57, POLD2

Low expression (99):
F10, ZNF264, ALG3, TACSTD2, ERCC6L2, DOLK, GGT1, TMEM41B, GALNT4, ETNK2, MMP14, CYP1A1, ST6GAL1, WASF3, RBM48, ZNF700, GRAMD2A, DOLPP1, SLC2A13, SNAP91, TRAF3, APOLTP, F13A1, SLC43A2, SP140L,
ZRSR2, ARPP19, BDH2, TATDN2, RYK, HSH2D, ZNF22, CDC42EP3, JUN, VCF1, E4F1, MSRB2, GVINP1, OPHN1, KLHDC10, CSNK1G1, SLC25A21, MAPKBP1, COQ10B, ZMAT3, BCL9, LYPD3, TIMM23B, KLC1, LACC1,
SERINC3, SLC25A26, ARHGAP28, IFIT1, TFPI, STEAP2, CAPRIN2, VWDE, KLF13, NDRG1, PFDN1, CD40, USP45, ZXDC, SNX11, RPL36A, PER1, TMSB10, TUB, GK, ZNF761, SEC22A, KLC3, MT-ND5, SLC26A6,
FTH1, DDAH2, ATP7B, DPYSL2, TMEM87B, MLXIPL, CDKN1B, METAP1D, NAT1, ARL14EPL, LPCAT4, NFKBIL1, TGFB1I1, DCAF5, TMEM68, WDR45, MKRN3, MARCKS, ATL1, PXN, ICAM1, SPEG, ZNF697, RNF170
